CRCGN010_HEPG2_24H:O14
Homo sapiens, Harmonizome dataset Carcinogenome Chemical Perturbation Carcinogenicity Signatures

fd & c yellow no. 6 20.1 um perturbation at 24 h in HEPG2 (Carcinogenome)

Set type: small molecule perturbation
Association: gene-small molecule perturbation associations by differential expression of gene following small molecule perturbation
Measurement: gene expression by L1000 assay

Increased expression (26):
NR1H2 CHMP6 P4HTM NUDT9 MYLK PRR15L CCL2 BACE2 PPARG ABHD4 PRKCH HSPA8 VPS28 CHEK2 DIPK1A DYNLT3 CEBPD HOOK2 MAP7 CYCS CEMIP2 EPCAM LPAR2 PHKA1 PLOD3
RRS1

Decreased expression (24):
IARS2, LDHD, KDM3A, MRPS2, STUB1, HSD17B11, HERPUD1, OXA1L, DNAJA3, UBE3C, PCNA, CHMP4B, ZNF586, GNAS, EIF5, SUPV3L1, PYCR1, ADI1, ABHD18, TLCD3A, RBM15B, SLC28A1, TMPRSS5, RFC2
